Organism: Rattus norvegicus
Source: Enrichr library DrugMatrix
Set type: genes differentially expressed in rat or human cells and tissues after a compound
Resource: https://ntp.niehs.nih.gov/drugmatrix/

Up-regulated or higher (320):
Ywhag Fkbp1a Isyna1 Pck1 RGD1561117 Tsen34 Slc31a2 Pnpla2 Ctdsp1 Akr1a1 Osbpl9 Nop53 Rps6 Smpd1 Rps11 Apol9a Msl2 Psme2 Wdr83os Tars1 Zwint Hcfc1r1 Wsb2 Rps10 Gldc
Bzw1 Serpina3c Son Ubqln4 Sumo3 Cisd1 Ccn2 Btg2 Rras Anxa5 Apoa5 Fetub Tmem223 Maf1 Cyp3a18 Nsun2 Pdcd6 Rnpep Rpl10a Mrps14 Dus1l Hmgn1 Ppdpf Echdc2 Micos10
Tprg1l Sdhb Tpt1 Nr0b2 Eef1g Rbm3 Dennd5a Mrpl28 Hp Acaa2 Mif Dnlz Pacsin3 Pcbp1 Park7 Cbx5 Bsg LOC302085 Rnase4 Casp4 Dek Ubl4a Zdhhc16 Pkp2 Rbbp6
Gars1 Stmp1 Tes Lsr Mrpl30 Dsp Ybx1 Cox7a2l Rps17 Ndel1 Pgp Cnp Tnfsf12 Stap2 Vmp1 Atp5mc3 Cyp2c22 Cnppd1 Rexo2 Plk2 Popdc2 Vps36 Rnf10 Gbe1 Psmc4
Ppp2ca Pdia3 Rpl10 Lmbrd1 Kank1 Skap2 Psma5 Tmem97 Mpc1 Dgcr6 Gtf2h5 Dot1l Brk1 Tmem167b Serpina3m Npm1 RGD1561181 Eef1b2 Eif2s2 Septin2 Adprs Pon1 Ang Zfp36l1 Cdh17
Tmem147 Raly Plpp2 Med10 Tram1 Cul3 Cyp3a23-3a1 Hmga2 Hmg20b Kpna3 Map2k5 Gnb1 Wfdc2 Isca2 Cox5a Mier1 Tmem50a Glul Fem1b Uqcrh Tmem183a Pdlim1 Cycs Mrpl53 Aldh3a2
Pgk1 Sptbn1 Rheb Ppp1ca Tmem254 Psmc1 Slc22a1 Etf1 Clp1 Cldn3 Pacc1 Ywhah Tuba1b Ndufaf8 Itpa Psmc2 Dram2 Tmt1a Brms1 Pttg1ip Guk1 Uba2 Epcam Nrep Pkdcc
Ammecr1l Armc10 Carhsp1 Rpl39 Etfb Pabir1 Ndufb10 Osgin1 Hsbp1 Atp5f1a Cpb2 Ei24 Mtmr11 Eef2 Atp5mc1 Trim28 RGD1565157 Ngdn F10 Gc Glrx3 Sc5d Furin Rps15 Cd14
Card19 Rbis Cxcl11 Tmed9 Xylb Rab11a Tceal8 Sae1 Phlda3 Dmac1 Cr1l Pdcd6ip Bola1 Ethe1 Havcr1 Vtn Cyp2e1 Apoa2 Rpl35a Uxt Tbca Myadm Dynll2 Mrpl16 Tfrc
C1qbp Rab24 Sypl1 Ddx27 Rps20 Serpina10 Glmp Mgat4b Manba Prph Pole4 Rpl23 Ssna1 Psmb10 Pmvk Rarres2 Cyb5a Sf3b2 Acly Tmem205 Dhrs1 Cyp1a2 Kgd4 Lgals3 Slc25a3
Ccng1 Uso1 Ndufa3 Atp6v0b Sec11a Myh9 Bnip3l Psmb7 Ptrh2 Tln1 Psmb3 Rab17 Rps3a Nme2 Rybp Ppp1cc Calm2 Higd1a Tgm2 Igsf11 Cuta Ndufb5 Cxcl1 Clta Swi5
Rmnd5a Prdx1 Cxcl16 Tubb4b Hrg Atp6ap2 Usp5 Nfe2l2 Cmbl Rab21 Tagln2 Mbd3 Ptpn11 Mknk1 Arhgap21 Mterf4 Atp5mf Nupr1 Ube2j2 Ythdf1 Spp2 Yrdc Lamp1 Rpl32 Tnfrsf12a
Ndfip1 Use1 Flna Psmd13 Lurap1l Rpl12 Ndufa5 Auh Nme3 Jagn1 Mrps18a Sars1 Ndufb7 Ube2j1 Dph3 S100a10 Dnpep Nedd4 Pts Ccdc47

Down-regulated or lower (280):
A2m, Abcc2, Abhd2, Abi1, Acsl4, Acta1, Acta2, Adi1, Adm, Adora3, Adtrp, Ahcy, Akr1b15, Akr1c14, Akr7a3, Alb, Alcam, Alkbh3, Anp32a, Anp32e, Anpep, Ap3m1, Apcs, Apoa1, Apoc1,
Apoe, Araf, Arf4, Arl6ip5, Arl8b, Asgr1, Atp2b1, Atp5f1d, Atp5po, Atp6v1c1, Avpr1a, Babam2, Bag1, Bckdhb, Bnip1, C13h1orf115, C1qa, C1qb, C1qc, C4bpa, C4bpb, C9, Ca3, Canx, Ccdc51,
Ccl2, Ccl6, Cd1d1, Cd63, Cd74, Cdc42, Cdc50a, Cdh1, Cdv3l1, Cfap20, Chordc1, Chst10, Chtopl1, Churc1, Cisd3, Clu, Cmc1, Cnn3, Cnpy3, Col4a1, Comt, Cope, Copg1, Cops2, Cops4,
Cops9, Cp, Creg1, Cryab, Cyp2c6, Cyp51, Dars1, Dcakd, Ddx50, Ddx54, Decr1, Dlat, Dnaja2, Dnajb9, Dnase2b, Dusp22, Dynll1, Ebpl, Eif2d, Eif4e, Eif5, Emc3, Enpp3, Ephx1, Ergic1,
Erlec1, Fkbp11, Gabarap, Gclc, Gclm, Gda, Gfer, Glod5, Gnai3, Gpnmb, Grn, Gsta2, Gsta3, Gstp1, Hadh, Hexa, Hibadh, Hikeshi, Hmgn3, Hmox1, Hnrnpa1, Hnrnpk, Hprt1, Hsd17b6, Hspa5,
Hspe1, Iah1, Id3, Inhbe, Itih4, Itm2c, Kcna2, Pnp, Kmt2b, Lage3, Lamtor2, Lcn2, Ldha, Ldhal1, Lgals3bp, Litaf, LOC120101643, LOC120102456, LOC498277, LOC685548, Lrpap1, Lyplal1, Magt1, Med1, Memo1,
Mfge8, Mgat3, Mgmt, Mgst1, Minpp1, Mogs, Mrfap1, Mrpl10, Mrpl43, Mrps18b, Mrps23, Mrps31, Mrps35, Msmo1, Nae1, Net1, Ninj1, Nipsnap1, Nit1, Nlgn2, Notch2, Nptxr, Nqo1, Orm1, P4hb,
Paics, Pccb, Pdia4, Pdk1, Pecr, Perp, Pfdn5, Pgap2, Pgap6, Pgrmc1, Pitrm1, Plaa, Plbd2, Pmpca, Polr2f, Pon2, Ppp2cb, Prdx4, Prelid1, Prps1, Psma4, Psma6, Psmd2, Psmd4, Psmd6,
Ptgr1, Ptpn21, Pum3, Rab11b, Rab11fip5, Rack1, Ran, Rbbp7, Rbp1, RGD1563521, RGD1564906, Rhoa, Rnf128, Rnls, Rpl29, Rpl6, Rps19, Rps8, Rrp7a, RT1-Da, Scp2, Sdcbp, Sdf2l1, Secisbp2l, Selenbp1,
Selenow, Serpina3n, Sert1, Slc2a1, Slc39a4, Slc3a2, Slc40a1, Slc48a1, Slc4a4, Smad5, Snrnp27, Snw1, Snx3, Snx5, Sod1, Sod2, Sparc, Spcs3, Sqor, Srxn1, Stmn1, Suclg1, Sult1a1, Sult1e1, Tacr1,
Tagln, Taldo1, Tceal9, Tcp1, Timm13, Timm8a1, Tm4sf4, Tmbim6, Tmed2, Tmem14c, Tmem222, Tomm22, Tpp1, Trap1, Ttc1, Ttn, Txn1, Tyrobp, Ubqln1, Ugdh, Ugp2, UGT1A6, Uqcrc2, Usp14, Vdac2,
Vegfa, Washc3, Ybx3, Yipf5, Zbtb7a

Gene set: Kanamycin-6584 uM in DMSO-Rat-Primary rat hepatocytes-0.67d
